Organism: Homo sapiens
Source: Enrichr library Sciplex Drug Perturbation Signatures 2025
Set type: genes differentially expressed after treatment with a drug or compound
Resource: https://jaspar.elixir.no/

Up-regulated or higher (499):
STRN3, PLEKHA5, CYCS, WDR47, MYO18A, LETMD1, CYP20A1, SGMS1, HIP1, ZMYM4, HDAC1, AMN1, ADAMTSL4, CREB3L2, UBE2H, RAPGEF5, TBC1D23, PPIB, PCSK6, IGF2R, USP33, GP6, UBR3, DGCR2, ARIH1,
PFKFB4, BCL6, DNM2, MAPK1IP1L, PHF12, URM1, FGGY, TESC, YWHAE, QKI, SKAP2, TMEM164, KIF13A, GLYR1, FASTKD1, FNBP4, DENND4C, DDX6, ATF7IP2, ASCC3, NDUFV3, IMMT, XPO1, STAT3, FBXO31,
GRIN2D, SUMO2, OGT, CMAS, MACC1, DCAF6, SUSD1, RNF130, WDPCP, ATP6V0A1, RSF1, KDM6A, SLC38A1, WDSUB1, CNKSR3, CLEC16A, FDFT1, LDHD, EIF2S2, ELK4, KDM5B, CHAF1A, TET1, SDCCAG8, MAGED1,
DNAJC2, ABHD18, MED13L, CLINT1, FAM13A, TCEA1, WARS1, SNX9, DNAAF9, ABO, WSB1, DNMT1, PUM1, TYW1B, ARHGAP6, TTC17, HERC4, VPS13C, AKAP10, UBN2, MYO9B, RTCB, YEATS2, TMOD1, SSH2,
SLC25A12, MPHOSPH10, DNAH8, AHCTF1, RCOR1, PPP6R2, LRCH3, UBR4, ZZZ3, USP6NL, PSME4, FLNC, MBNL2, SCMH1, ZBTB20, STEAP1B, ANO10, ENO1, E2F6, ATP2C1, CDH12, IMMP2L, RASSF1, VPS53, H2BC15,
PGK1, GRB10, SMURF2, DDX39B, IKBIP, CBX3, CPPED1, FAXDC2, SEC31A, HSDL2, PRKRA, ACACA, NBAS, HNRNPU, THOC2, CAMK2G, TMC6, PPA2, CDK17, TRIB3, CHD4, CNOT6L, MXD1, PHKB, PKM,
VPS41, CELF2, VIM, LDHA, ECHDC1, PRKAR2B, SLC30A10, MDK, SLC25A13, UBXN2A, RELN, BABAM2, TMEM41A, ATP1A4, LYSMD3, CEP350, GTF2IRD1, PCGF5, PDSS2, RPS6, NCOA1, AIG1, ZNF644, ROCK1, RIPOR3,
PPP2R5C, EIF2AK4, CAPZA1, HSP90AB1, COX8A, TIMM23, CHD9, HADHB, ZEB2, CPOX, SLC6A8, VAPA, COPG2, SLC25A21, HP1BP3, EGLN3, RTN3, NDUFAB1, MINDY3, TMBIM6, ZBTB35, ARID1B, SLC10A7, GNGT1, BIRC6,
PRKCQ, SCN9A, NIPBL, AGO4, DMXL2, IARS2, UBE4B, UBE2K, CD46, ANKIB1, KIAA0319L, LARS1, ANKRD17, PTBP1, TRPC4AP, JAK2, ANKRD12, PDPK1, CYRIB, PTH2R, CHTF8, PRKRIP1, FNDC3B, RNF138, RSRP1,
FNDC3A, SPTLC1, EEA1, ARHGEF12, POGZ, NGLY1, ACTR3B, FKBP15, KLHL22, CFAP161, CLCN3, SLTM, TXNDC11, AFF1, DNAJB6, KLHL5, TCF7L2, SMCHD1, RNF114, TMPO, TAOK3, UBA3, ACSS2, TRIM11, FBXL13,
TTL, ACVR1, UBA6, RPS6KA5, RLF, PCDHB16, TSC1, MTPN, KDM3A, NFATC2, REST, MARCHF7, TRIP11, LDLR, BRWD3, PDXK, BCOR, BCAT1, XYLB, NUCKS1, SH3GL1, CCDC88A, LMNA, RPS6KC1, SPAG9,
TRIM24, WAPL, CA8, BMP2K, AARS1, CASS4, LSR, CRKL, CREB3L1, RAI1, ERGIC2, AFG3L2, NUP214, LMAN1, PAAF1, PSMA7, PFN1, YWHAB, SLC25A17, HS2ST1, P2RX1, FUBP1, NFATC3, GLG1, LUC7L,
PLEKHA2, SLMAP, AKAP9, DYNC2I1, RPS3A, HEPH, RAB40C, GOLPH3, TSEN2, TRAP1, KMT5B, APPBP2, UHMK1, TTC27, POLR2B, PWWP2A, KIAA1328, CLASP2, ASCC1, CANX, SRSF10, FBXO11, CLIC4, VPS54, ANAPC16,
SCAF8, ATP2B4, LIMS1, KMT2C, ABI1, USO1, SENP6, RGS10, DSCAM, PRKDC, CPEB4, TFB1M, EIF5, SCARB1, PARD3B, IFT88, MFGE8, SLC3A2, SLC38A9, CRTAC1, METAP2, CLIC2, EGFL7, BAZ2A, CPED1,
SEC63, DNAJC6, CCNY, PI4KA, FBXL12, TTC3, RBM33, TPT1, ATP1B3, CLYBL, SMURF1, ANKRD10, MTOR, CALU, ATP6V0E1, UBB, HMBOX1, SBNO1, PLOD1, TAC4, XPO6, UIMC1, ARMH3, EXOC6, KIAA0232,
PICALM, SSR3, ATAD2B, HIC2, GTF3C1, HSP90B1, RABGAP1, DECR1, CHST11, WDR7, IFT172, SMIM44, CHML, MED15, PSMD13, MAPK9, VWDE, MAPK8, PTPRJ, PIP4K2A, ATP11B, DARS1, KIF2A, PHF21A, LTBP1,
SEPTIN6, DIPK1A, NPEPPS, ODR4, STXBP5, ZNF33A, ZNRF1, MYO18B, SLC2A3, CEBPZ, LMO2, TWSG1, PDS5A, USP47, SLC25A1, ORC4, SERP1, CCM2, YJU2B, BAZ1B, SLC30A6, ZNF195, KLHDC3, ELOVL6, PITX1,
GPR158, CD2AP, RNFT2, RHD, REEP5, RPS14, UBE2E1, TPST2, GSE1, ATG7, ZNF236, TMEM59, LITAF, SLC35F5, HERC1, JARID2, MACF1, ARG2, ATP6AP2, RAB6A, RAP1GDS1, CST3, ATP5F1E, USP34, WASHC5,
TEX10, KDM7A, DYNLT1, STAU1, MFSD12, RHCE, PHF3, IGF2BP3, UQCRH, SQSTM1, XRN1, SNX1, PHF19, IP6K1, MOB1B, DNAJC9, NALF1, PLCL1, SQLE, PPP4R3A, TOP1, GOLGA4, VEZF1, TENM1, PPP6R3,
YTHDC1, LOXL2, BLVRB, PHACTR2, SMAD2, SPPL2A, SNX27, HBE1, TNPO3, ZNF609, PTPN11, BAG6, SET, DNAJC1, WDFY3, PDGFA, ADGRB3, MXI1, SLC25A37, FOXRED1, ACAP2, GABPB2, SPIRE1, SCD

Down-regulated or lower (500):
AAK1, ABCC1, ABCC5, ABHD2, ABL1, ACBD3, ACBD6, ADAMTS3, ADARB1, ADGRE2, AGAP1, AGFG1, AGPAT4, AGPAT5, AHCYL2, AK1, AKAP8, AKR1B10, AMOTL1, ANAPC5, ANGPT1, ANK1, ANK3, ANLN, ANP32A,
ANP32B, ANXA1, AOPEP, AP1G1, AP2A2, AP3D1, APLP2, APRT, ARF1, ARFGEF2, ARHGAP11A, ARHGAP11B, ARHGAP15, ARHGAP17, ARHGAP21, ARL13B, ARL15, ASH2L, ASPM, ASXL1, ATMIN, ATP11A, ATP2A2, ATP5MC2, ATXN2,
ATXN7L1, AXIN1, BAZ1A, BCL7C, BCORL1, BICD1, BICRAL, BLM, BMAL2, BMPR2, BPTF, BRCA1, BRD4, BRI3BP, BRIP1, BSDC1, BZW2, CAVIN1, CBFA2T2, CBFB, CBX1, CCT2, CCT3, CDC14A, CDC25C,
CDC42BPA, CDC45, CDC7, CDCA2, CDK12, CDK13, CDK5RAP2, CDKAL1, CDR2, CENPP, CFAP44, CFLAR, CHCHD3, CHD1, CHD1L, CIZ1, CLASP1, CLIC1, CLIP1, CLSPN, CLTCL1, CNNM2, CNOT10, COA7, COG4,
COL15A1, CORO2A, CPSF1, CRADD, CRPPA, CSE1L, CSMD1, CSNK1A1, CTDSPL2, CUX1, CYB5B, DCBLD2, DDX56, DEAF1, DEGS1, DENND4A, DHDDS, DIAPH3, DIP2B, DLG5, DLGAP3, DNAJA1, DNM1, DOCK9, DPM1,
DRC8, DSN1, DSTYK, DTL, DTNBP1, ECPAS, EFTUD2, EIF2B3, EIF3M, EIF4EBP2, EIF4G1, EIF4G2, EIF5AL1, EML2, ENKUR, ENSA, EPB41, EPC2, EPS15, ERC2, ERGIC1, ERI3, ESRRB, EZR, FAF1,
FAM13B, FAM168A, FANCD2, FANCI, FARS2, FBH1, FBXL17, FBXL4, FBXW7, FHIT, FIRRM, FKBP5, FNBP1, FOXJ3, FOXK2, FOXO3, FOXP1, FTH1, FTL, GAB2, GALNT1, GAPVD1, GATAD2A, GATAD2B, GEN1,
GIPR, GLMN, GLUL, GMDS, GNAQ, GNB1, GOLIM4, GPATCH8, GPC5, GPHRA, GPSM2, GTF2F2, HACD3, HADHA, HBG2, HDAC8, HNRNPUL1, HOOK3, IGBP1, IGF2BP2, ILF3, INCENP, INPP5B, IPO7, ITFG1,
JMJD1C, KANSL1, KCTD20, KDM3B, KDM4B, KDM5A, KIAA2013, KIF14, KIF4A, KLHL20, KNL1, KPNB1, KYAT1, LAPTM5, LARP4B, LDLRAD3, LETM1, LIN52, LRBA, LRP8, LRRFIP2, LYN, LYPLA1, MACROD1, MAML2,
MAP1B, MAP3K14, MAP4K3, MAPKAP1, MAPRE2, MARCHF3, MARK2, MBNL1, MBOAT7, MDH1, MDM2, MDM4, MDN1, MECP2, MEF2C, MEIS2, METTL2B, METTL6, METTL8, MFN2, MIA3, MINK1, MKLN1, MPHOSPH9, MRPS27,
MTFR1, MYB, MYO16, MYO1D, MYO1E, NACA, NARS2, NCOA3, NDC80, NDUFS4, NF1, NFX1, NLK, NPHP4, NR2C1, NR6A1, NSD1, NUDC, NUDCD3, NUDT4, NUP153, NUP42, NUP98, NUSAP1, OGDH,
ORC3, OSBPL3, OSBPL6, PAFAH1B1, PAN3, PARD6B, PARN, PARP4, PDCD11, PDCD6IP, PDE8A, PEX14, PHACTR4, PHGDH, PHIP, PHLPP1, PHYKPL, PIBF1, PIEZO1, PIGU, PIK3CB, PKP4, PLBD2, PLEC, PNISR,
PNKP, POLA2, POLE2, POLR1A, POM121, PPHLN1, PPIL2, PPIP5K2, PPM1E, PPP1R12B, PPP1R9B, PRC1, PRDX5, PRKAR2A, PRKCA, PRKD3, PRPF40A, PRR14L, PSMA5, PSMD5, PSMF1, PSPC1, PTP4A2, PTPN12, PTPN4,
PTPN7, PTPRS, PXK, R3HDM1, RAB28, RAB7A, RABEPK, RABGAP1L, RAC2, RAD21, RALGDS, RANBP2, RANBP3, RAPGEF1, RBM15, RBM6, RC3H1, REV1, REV3L, RHAG, RHBDD2, RHEB, RHOT1, RMDN3, RNASE3,
RNF115, RNF157, RPF2, RPL18, RPL22, RPL3, RPL32, RPL8, RPLP0, RPS16, RPS17, RPS19, RPS2, RPS29, RPS8, RSL1D1, RSL24D1, RTF2, SACK1A, SBF2, SCAI, SCFD2, SEMA3A, SEMA4B, SERF2,
SERPINB6, SF3A3, SFPQ, SFXN5, SGO1, SIL1, SIPA1L1, SKI, SLC20A2, SLC35D4, SLC38A2, SLC39A6, SLC6A6, SMARCA5, SMARCC2, SMC3, SMC4, SMC6, SMG1, SMYD3, SMYD4, SON, SOS2, SPC24, SPC25,
SPTBN1, SRPK1, SRPK2, SRRM2, SS18, SSB, SSH1, SSR1, SSRP1, ST3GAL2, ST3GAL3, ST8SIA6, SUMF1, TAF15, TAF4, TAOK1, TAPBP, TASOR2, TBC1D22A, TBL1X, TCF12, TCF3, TET3, TEX2, TFCP2,
TFDP1, TGOLN2, THADA, THRAP3, THSD4, TIMP1, TLK2, TMEM117, TMEM161A, TMEM165, TMEM41B, TMEM87A, TMSB10, TNFAIP8, TNIK, TNPO2, TNRC6B, TOMM40, TOP2A, TPX2, TRAPPC8, TRIM28, TRIP12, TRNT1, TRPM7,
TSC22D2, TSPAN14, TTC28, TTF2, TUBB, TXNDC16, UBA2, UBAP2L, UBE2I, UBE2R2, UBE3D, UBP1, UBR2, UCK2, UFD1, UGGT2, UPF3A, UPF3B, URB1, USP15, USP4, UXT, VARS1, VCL, VDAC3,
VKORC1L1, VOPP1, VPS29, VTI1A, WAC, WDHD1, WIPI2, WWC2, WWOX, XPO5, XXYLT1, YY1, ZBTB44, ZC3H13, ZCCHC10, ZDHHC14, ZFPM2, ZMYND8, ZNF146, ZNF207, ZNF367, ZNF394, ZNF496, ZNF518A, ZNF710

Gene list: K562 PREDNISONE 10NM 24H
